Organism: Homo sapiens
Source: Enrichr library LINCS L1000 Chem Pert
Set type: genes differentially expressed after treatment with a drug or compound
Resource: https://clue.io/

Up-regulated or higher (59):
- MTMR1 (myotubularin related protein 1)
- RFC2 (replication factor C subunit 2)
- HSP90B1 (heat shock protein 90 beta family member 1)
- CRISP3 (cysteine rich secretory protein 3)
- HLTF (helicase like transcription factor)
- LYRM1 (LYR motif containing 1)
- ACAA2 (acetyl-CoA acyltransferase 2)
- ARID1A (AT-rich interaction domain 1A)
- ARHGAP25 (Rho GTPase activating protein 25)
- CREB3L1 (cAMP responsive element binding protein 3 like 1)
- NPRL3 (NPR3 like, GATOR1 complex subunit)
- HLF (HLF transcription factor, PAR bZIP family member)
- TBP (TATA-box binding protein)
- DNTTIP2 (deoxynucleotidyltransferase terminal interacting protein 2)
- CAPG (capping actin protein, gelsolin like)
- STX1A (syntaxin 1A)
- TOP2A (DNA topoisomerase II alpha)
- TJAP1 (tight junction associated protein 1)
- IL22RA1 (interleukin 22 receptor subunit alpha 1)
- CAT (catalase)
- CDH3 (cadherin 3)
- AKR1A1 (aldo-keto reductase family 1 member A1)
- TFDP1 (transcription factor Dp-1)
- CD24 (CD24 molecule)
- PTMA (prothymosin alpha)
- FRY (FRY microtubule binding protein)
- ATG9A (autophagy related 9A)
- TJP1 (tight junction protein 1)
- AAK1 (AP2 associated kinase 1)
- TOX4 (TOX high mobility group box family member 4)
- ARID4A (AT-rich interaction domain 4A)
- ADH5 (alcohol dehydrogenase 5 (class III), chi polypeptide)
- H3C11 (H3 clustered histone 11)
- BCL2 (BCL2 apoptosis regulator)
- CHRNA9 (cholinergic receptor nicotinic alpha 9 subunit)
- BOP1 (BOP1 ribosomal biogenesis factor)
- FGF14 (fibroblast growth factor 14)
- PHGDH (phosphoglycerate dehydrogenase)
- CREBL2 (cAMP responsive element binding protein like 2)
- PDE4DIP (phosphodiesterase 4D interacting protein)
- SYNRG (synergin gamma)
- DICER1 (dicer 1, ribonuclease III)
- HUNK (hormonally up-regulated Neu-associated kinase)
- NRCAM (neuronal cell adhesion molecule)
- ATXN2L (ataxin 2 like)
- CDC40 (cell division cycle 40)
- CA3 (carbonic anhydrase 3)
- SOS2 (SOS Ras/Rho guanine nucleotide exchange factor 2)
- ENDOU (endonuclease, poly(U) specific)
- NPAS1 (neuronal PAS domain protein 1)
- IGF2BP2 (insulin like growth factor 2 mRNA binding protein 2)
- ILK (integrin linked kinase)
- CHAF1B (chromatin assembly factor 1 subunit B)
- TRIM13 (tripartite motif containing 13)
- GAR1 (GAR1 ribonucleoprotein)
- AKIRIN2-AS1
- MVB12B (multivesicular body subunit 12B)
- RAB27A (RAB27A, member RAS oncogene family)
- TRPM3 (transient receptor potential cation channel subfamily M member 3)

Down-regulated or lower (77):
- FPGS (folylpolyglutamate synthase)
- IQCH (IQ motif containing H)
- ITGB5 (integrin subunit beta 5)
- ELK4 (ETS transcription factor ELK4)
- CYLC1 (cylicin 1)
- KDELR2 (KDEL endoplasmic reticulum protein retention receptor 2)
- ACTL7A (actin like 7A)
- DNAJC4 (DnaJ heat shock protein family (Hsp40) member C4)
- ALDOA (aldolase, fructose-bisphosphate A)
- ZWILCH (zwilch kinetochore protein)
- ATP5PO (ATP synthase peripheral stalk subunit OSCP)
- CLN5 (CLN5 lysosomal BMP synthase)
- NUBP2 (NUBP iron-sulfur cluster assembly factor 2, cytosolic)
- ARSD (arylsulfatase D)
- AASS (aminoadipate-semialdehyde synthase)
- CDC5L (cell division cycle 5 like)
- ANK2 (ankyrin 2)
- CD27 (CD27 molecule)
- ZSCAN5A (zinc finger and SCAN domain containing 5A)
- PIN1 (peptidylprolyl cis/trans isomerase, NIMA-interacting 1)
- ARHGAP28 (Rho GTPase activating protein 28)
- PPP2R5D (protein phosphatase 2 regulatory subunit B'delta)
- TLE6 (TLE family member 6, subcortical maternal complex member)
- DSP (desmoplakin)
- NTRK1 (neurotrophic receptor tyrosine kinase 1)
- DNAH17 (dynein axonemal heavy chain 17)
- CYP3A43 (cytochrome P450 family 3 subfamily A member 43)
- ELAVL4 (ELAV like RNA binding protein 4)
- EIF3M (eukaryotic translation initiation factor 3 subunit M)
- ALDH9A1 (aldehyde dehydrogenase 9 family member A1)
- DYNLT3 (dynein light chain Tctex-type 3)
- ZSWIM1 (zinc finger SWIM-type containing 1)
- ARAP2 (ArfGAP with RhoGAP domain, ankyrin repeat and PH domain 2)
- GDI2 (GDP dissociation inhibitor 2)
- OR2W1 (olfactory receptor family 2 subfamily W member 1)
- PLXDC1 (plexin domain containing 1)
- ARHGAP35 (Rho GTPase activating protein 35)
- GNA15 (G protein subunit alpha 15)
- DUSP4 (dual specificity phosphatase 4)
- UBE3C (ubiquitin protein ligase E3C)
- NMT1 (N-myristoyltransferase 1)
- MTCL1 (microtubule crosslinking factor 1)
- BCL7A (BAF chromatin remodeling complex subunit BCL7A)
- ULK2 (unc-51 like autophagy activating kinase 2)
- RAD9A (RAD9 checkpoint clamp component A)
- MRPL15 (mitochondrial ribosomal protein L15)
- ICOS (inducible T cell costimulator)
- ZWINT (ZW10 interacting kinetochore protein)
- FRMPD1 (FERM and PDZ domain containing 1)
- CLEC1B (C-type lectin domain family 1 member B)
- ITGA8 (integrin subunit alpha 8)
- CD8B (CD8 subunit beta)
- COL11A1 (collagen type XI alpha 1 chain)
- AK2 (adenylate kinase 2)
- SNHG20 (small nucleolar RNA host gene 20)
- ALDH4A1 (aldehyde dehydrogenase 4 family member A1)
- CRYZ (crystallin zeta)
- AUP1 (AUP1 lipid droplet regulating VLDL assembly factor)
- ADAMTS2 (ADAM metallopeptidase with thrombospondin type 1 motif 2)
- MAPKAPK2 (MAPK activated protein kinase 2)
- CRB1 (crumbs cell polarity complex component 1)
- CAPN1 (calpain 1)
- BLM (BLM RecQ like helicase)
- ARID3B (AT-rich interaction domain 3B)
- PPP1R14B (protein phosphatase 1 regulatory inhibitor subunit 14B)
- IDH2 (isocitrate dehydrogenase (NADP(+)) 2)
- FOXG1 (forkhead box G1)
- ITCH (itchy E3 ubiquitin protein ligase)
- ATF7IP (activating transcription factor 7 interacting protein)
- ALMS1 (ALMS1 centrosome and basal body associated protein)
- POU3F2 (POU class 3 homeobox 2)
- DYNLL1 (dynein light chain LC8-type 1)
- LMF2 (lipase maturation factor 2)
- CHD3 (chromodomain helicase DNA binding protein 3)
- CEND1 (cell cycle exit and neuronal differentiation 1)
- NRXN2 (neurexin 2)
- FKBP4 (FKBP prolyl isomerase 4)

Gene set: CPC006 SNUC4 6H-bo2 (inhibits rad51)-40.0
